# LJP005 HCC515 24H-linsitinib-0.37

Organism: Homo sapiens
Source: Enrichr library LINCS L1000 Chem Pert
Set type: genes differentially expressed after treatment with a drug or compound
Resource: https://clue.io/

Up-regulated or higher (38):
- SCNN1A (sodium channel epithelial 1 subunit alpha)
- UCHL1 (ubiquitin C-terminal hydrolase L1)
- CRIP2 (cysteine rich protein 2)
- RPS11 (ribosomal protein S11)
- CRIP1 (cysteine rich protein 1)
- MAOA (monoamine oxidase A)
- MYOF (myoferlin)
- CHRDL1 (chordin like 1)
- AQP3 (aquaporin 3 (Gill blood group))
- CDKN2A (cyclin dependent kinase inhibitor 2A)
- HSPB8 (heat shock protein family B (small) member 8)
- STAT6 (signal transducer and activator of transcription 6)
- ANXA4 (annexin A4)
- RAB13 (RAB13, member RAS oncogene family)
- RPS4Y1 (ribosomal protein S4 Y-linked 1)
- TGIF1 (TGFB induced factor homeobox 1)
- TSPAN4 (tetraspanin 4)
- CD9 (CD9 molecule)
- DCLK1 (doublecortin like kinase 1)
- CITED2 (Cbp/p300 interacting transactivator with ED-rich tail 2)
- RAP1GAP (RAP1 GTPase activating protein)
- EPHX1 (epoxide hydrolase 1)
- LMO3 (LIM domain only 3)
- MAFF (MAF bZIP transcription factor F)
- CCL2 (C-C motif chemokine ligand 2)
- PBX1 (PBX homeobox 1)
- NFATC3 (nuclear factor of activated T cells 3)
- GREM1 (gremlin 1, DAN family BMP antagonist)
- S100A10 (S100 calcium binding protein A10)
- CYP4B1 (cytochrome P450 family 4 subfamily B member 1)
- GRN (granulin precursor)
- TIPARP (TCDD inducible poly(ADP-ribose) polymerase)
- MSMB (microseminoprotein beta)
- YBX3 (Y-box binding protein 3)
- VAT1 (vesicle amine transport 1)
- SMAD3 (SMAD family member 3)
- SH3YL1 (SH3 and SYLF domain containing 1)
- PLPP3 (phospholipid phosphatase 3)

Down-regulated or lower (42):
ABHD6, BASP1, BNIP3, CADM1, CDC6, CHEK2, COL3A1, COL5A1, CPS1, CSRP1, DCN, DSC2, F2R, F2RL1, GBP1, GCA, GNA15, GPR37, GPRC5A, HACD3, HLA-DQA1, HSPA2, IGFBP3, IL1R2, LCP1,
LTF, LUM, MDK, NRN1, PBK, PDLIM5, PRSS2, RBM3, RGS2, RRM2, S100A8, SKP2, SLC16A1, SNX11, TPD52, UAP1, XIST
